# LJP008 A375 24H-pracinostat-0.37

Organism: Homo sapiens
Source: Enrichr library LINCS L1000 Chem Pert
Set type: genes differentially expressed after treatment with a drug or compound
Resource: https://clue.io/

Up-regulated or higher (79):
- AKAP12 (A-kinase anchoring protein 12)
- AKR1B10 (aldo-keto reductase family 1 member B10)
- ANGPTL4 (angiopoietin like 4)
- ANXA6 (annexin A6)
- ASS1 (argininosuccinate synthase 1)
- ATP6V0E1 (ATPase H+ transporting V0 subunit e1)
- CA12 (carbonic anhydrase 12)
- CD24 (CD24 molecule)
- CD55 (CD55 molecule (Cromer blood group))
- CDH1 (cadherin 1)
- CDH11 (cadherin 11)
- CEMIP (cell migration inducing hyaluronidase 1)
- CHI3L2 (chitinase 3 like 2)
- CHIC2 (cysteine rich hydrophobic domain 2)
- CLDN7 (claudin 7)
- CXCL2 (C-X-C motif chemokine ligand 2)
- CXCL8 (C-X-C motif chemokine ligand 8)
- CYBA (cytochrome b-245 alpha chain)
- DDAH1 (dimethylarginine dimethylaminohydrolase 1)
- DEPTOR (DEP domain containing MTOR interacting protein)
- DNAH3 (dynein axonemal heavy chain 3)
- DUSP1 (dual specificity phosphatase 1)
- DUSP5 (dual specificity phosphatase 5)
- EFHD1 (EF-hand domain family member D1)
- EIF5A (eukaryotic translation initiation factor 5A)
- ERBB2 (erb-b2 receptor tyrosine kinase 2)
- FAM107A (family with sequence similarity 107 member A)
- FKSG49 (hepatocellular carcinoma-associated antigen HCA25b)
- G0S2 (G0/G1 switch 2)
- GALNT3 (polypeptide N-acetylgalactosaminyltransferase 3)
- GALNT6 (polypeptide N-acetylgalactosaminyltransferase 6)
- GDPD5 (glycerophosphodiester phosphodiesterase domain containing 5)
- GPX3 (glutathione peroxidase 3)
- GSDMB (gasdermin B)
- HP (haptoglobin)
- IFI6 (interferon alpha inducible protein 6)
- INHBB (inhibin subunit beta B)
- ISG15 (ISG15 ubiquitin like modifier)
- KAZN (kazrin, periplakin interacting protein)
- KRT19 (keratin 19)
- KRT7 (keratin 7)
- KRT8 (keratin 8)
- LAMC2 (laminin subunit gamma 2)
- LGMN (legumain)
- LPCAT1 (lysophosphatidylcholine acyltransferase 1)
- MAOB (monoamine oxidase B)
- MGST3 (microsomal glutathione S-transferase 3)
- MLPH (melanophilin)
- MMD (monocyte to macrophage differentiation associated)
- MMP1 (matrix metallopeptidase 1)
- MVP (major vault protein)
- OPHN1 (oligophrenin 1)
- PEG10 (paternally expressed 10)
- PIK3C2B (phosphatidylinositol-4-phosphate 3-kinase catalytic subunit type 2 beta)
- PLAU (plasminogen activator, urokinase)
- PLK2 (polo like kinase 2)
- PTN (pleiotrophin)
- RBP1 (retinol binding protein 1)
- RCBTB2 (RCC1 and BTB domain containing protein 2)
- RECK (reversion inducing cysteine rich protein with kazal motifs)
- RGS1 (regulator of G protein signaling 1)
- RGS2 (regulator of G protein signaling 2)
- RHOB (ras homolog family member B)
- RHOV (ras homolog family member V)
- RRAD (RRAD, Ras related glycolysis inhibitor and calcium channel regulator)
- SATB2 (SATB homeobox 2)
- SCD5 (stearoyl-CoA desaturase 5)
- SLC25A16 (solute carrier family 25 member 16)
- SLC39A8 (solute carrier family 39 member 8)
- SLPI (secretory leukocyte peptidase inhibitor)
- SPINT2 (serine peptidase inhibitor, Kunitz type 2)
- SQOR (sulfide quinone oxidoreductase)
- SRD5A1 (steroid 5 alpha-reductase 1)
- TFAP2C (transcription factor AP-2 gamma)
- TMEM158 (transmembrane protein 158)
- TSPAN5 (tetraspanin 5)
- VAMP8 (vesicle associated membrane protein 8)
- VPS28 (VPS28 subunit of ESCRT-I)
- XIST (X inactive specific transcript)

Down-regulated or lower (49):
IFITM3, CDK2AP1, JADE2, SORBS3, PSMB8, ERBB3, ALDH1A1, HMGB2, IKZF1, HLA-DQB1, CAST, GNAS, SERPINE2, ABI1, HLA-DPB1, TP53, KRT17, KRT5, AKR1C3, KIF5B, CCNA2, ANPEP, ARG2, CXCL10, COL4A2,
TGFB1I1, YME1L1, NID1, HDGFL3, NME4, BEX1, GRN, SPARC, CCND1, ZMYND11, NRN1, LAMB1, ABAT, TFF1, MOK, MECOM, DEK, DDX3Y, TLCD3A, HLA-DQA1, RASA4, LUC7L3, FKBP11, PBK
